BRD-A19500257_geldanamycin_BT20_24_h_10_um
Homo sapiens, Harmonizome dataset LINCS L1000 CMAP Signatures of Differentially Expressed Genes for Small Molecules

Set type: small molecule perturbation
Association: gene-small molecule associations by differential expression of gene following small molecule perturbation
Measurement: gene expression by L1000 assay

Increased expression (173):
HIPK1, TSC22D3, CCL20, RNASE1, IL7R, MLPH, PSAT1, SAP18, HSPB8, SARAF, MAPK1IP1L, ANO10, AKR1C3, TIMP3, LAPTM5, IFITM2, SSR1, TOB1, NNMT, HMGCS1, CSGALNACT1, ABCC5, SRGN, MAP1A, GLUL,
1060P11.3, PTPRN2, INPP1, UGCG, CLU, HSP90AB1, CRYAB, MARCHF8, WWP1, PDIA4, CREB3L2, SEC22B, HSPH1, RETREG1, GORASP2, SELENOP, IFITM1, ZC3H11A, ATP2B1, MAGED1, CD164, MANF, GDPD5, AKR1B10, ELANE,
PRRC1, FTH1, HSPA5, HP, TENT5C, TSPAN13, SERINC3, COPA, HSPA13, H2AC6, ARL1, TENT5A, CITED2, CTR9, TMX4, GCLC, PJA2, ZNF652, NUCB2, ENPP2, KDELR3, FKBP14, TARP, SERPINI1, ZNF91,
HSPA6, DKK1, CEACAM1, ATP1B1, PEG3, PLEKHB1, GPM6B, COPB1, AKAP8L, ARL6IP5, CPS1, FAM3C, GFPT1, MBP, TMEM45A, VAV3, NRIP3, TRAC, KDM3A, TNS1, DNAJB9, BUB3, HSPA1A, RCN1, P4HA2,
QPRT, S100A4, ADGRG2, CALU, GPC3, SOD2, UFM1, IRX5, PLA1A, SC5D, UGDH, AHSA1, MAGED2, ACBD3, AURKA, SEC13, RAPGEF2, SERPINA5, AKR1C1, SLPI, NPTX2, TMED3, FAM20B, GOLT1B, BCHE,
SLC35B1, S100P, CHI3L1, ITM2C, PTP4A1, CRELD2, IGKV4-1, COL3A1, TXNIP, ATP6V1A, SH3BP5, CPE, TRAK2, CTSL, HSPA8, WASHC4, HSP90B1, EIF2AK3, SERPINA3, PPIB, KLHDC10, KDELR2, MSMB, ARF4, GPNMB,
ARMCX1, CBLB, AKR1C2, C1QB, PDIA6, STK17B, UBE2H, PDE4B, CANX, HLA-DRA, AMPD3, HYOU1, P4HB, DNAJB1, BAG3, ENPP4, PDIA3, DLK1, APOD, EPHX1, SF3B1, SELENBP1, C1QA

Decreased expression (127):
ACD ACTN1 ADM AHR AK4 AKAP12 ALDH1A2 ALDH1A3 AMIGO2 ANXA1 ANXA3 ATF3 BTG2 CAMK2N1 CAPN1 CCN1 CDC42EP3 CDC45 CDKN2A CEP68 CETN3 COG4 CTBP2 CTNNAL1 DERA
DHFR DKK3 DMD DUSP5 EEF1A2 EPB41L4B F2RL1 FAM216A FGR FHL2 FLNA FOSB FOSL1 FOXF2 G0S2 GADD45A GAL GALE GATA3 GATA6 GCHFR GFOD1 GINS2 GNG11 HDHD5
HGF ID1 ID3 IER3 IMPA2 ITGA6 JPT1 KLF4 KLF6 L1CAM LGALS1 LMNB1 MACF1 MAFF MARCKSL1 MCM5 MET MSH6 MTERF3 MTMR11 MYBL1 MYBL2 MYOF NFATC2IP NFIB
NID1 NPDC1 NRIP1 OIP5 PDGFRA PFKP PHLDA2 PLAU PLBD1 PLCB3 PLEKHJ1 PLS3 PNMA1 PNP PRIM1 PXMP2 RAB31 RAD51 RANBP1 RARRES2 RBPMS RELN RFTN1 SERPINA1 SERPINB6
SERPINE1 SFRP4 SLC25A13 SLC37A4 SLC38A1 SULF1 TAGLN TAGLN2 TAX1BP3 TFAP2B TFPI2 THBS1 TK1 TM4SF1 TMSB15A TNFAIP2 TNS3 TOX3 TP53I3 TPM1 TPM2 TSPAN4 TUBB6 UPP1 VCAN
VIM ZFPM2
